Organism: Homo sapiens
Source: Enrichr library L1000 Kinase and GPCR Perturbations
Set type: genes differentially expressed after knockdown, knockout, mutation or overexpression of the named gene
Resource: https://clue.io/

Up-regulated or higher (300):
ABCB9, ABCC2, ABCC8, ABCF2, ABCG4, ABHD6, ABHD8, ABO, ACBD4, ACTL7B, ADCY10, ADRB1, ADRB2, AFF3, AHI1, AMELY, ANKH, ANKRA2, ANKRD40CL, ARHGAP28, ARHGEF11, ATP9B, AVPR1A, BAIAP3, BFSP2,
BMP1, BMP10, BMP8A, BMPR1B, BRF1, BRSK2, BTF3P11, CA5BP1, CABP2, CACNA1B, CACNA1E, CACNA1F, CACNG2, CACTIN, CATSPERG, CBARP, CC2D1A, CCDC22, CCDC57, CCN5, CCT8L2, CDK5R1, CDK7, CDX2, CHRNA4,
CIB2, CLK2, CLN3, COPG1, COX7C, CROCC, CYP2A7P1, CYP4F11, CYP7B1, DCAF15, DCAF8, DELEC1, DGKQ, DNAAF8, DOC2A, DOCK6, DRD3, DTX2P1-UPK3BP1-PMS2P11, DXO, EEF1AKMT2, EFNA2, ENOX2, EPO, ERAP1, FASTK,
FEZF2, FGF17, FGF21, FGF8, FLJ13224, FOXB1, FOXD3, FRK, GABRB2, GABRQ, GALK2, GAS8-AS1, GHR, GHRHR, GIPR, GLRA1, GLRX, GNRH2, GOLGA2P5, GPR173, GPR25, GRAP, GRIK5, GRIN2D, GRIP1,
GSC2, GUCY2C, H2AC17, H2BC11, H2BC15, H2BC3, H4C6, H4C7, HCFC2, HCG26, HCRT, HCRTR1, HIVEP3, HLA-DMA, HNF1A, HNF4A, HOXA6, HOXB13, HPS1, HR44, HTR5A, HTR7P1, ID2B, IDUA, IHH,
INSIG1, KCNA2, KIF17, KIF5C, KIR3DX1, KLK15, KRT9, LAMTOR2, LBX1, LGALS13, LGALS9, LHX3, LHX5, LIM2, LMX1B, LOC100130741, LOC100131298, LOC145678, LOC282997, LRIT1, LRRC1, LRRC3, MADCAM1, MAFK, MAN2C1,
MASP2, MBD1, MBL1P, MC3R, MKRN3, MMP1, MOS, MOSPD3, MRPS12, MUSK, MYBPC3, MYH13, MZF1, NDST1, NDUFB7, NEURL1, NEUROG2, NEUROG3, NFKBIL1, NKX6-1, NOX1, NPAS1, NPPC, NR5A2, NRG2,
NRP2, NT5M, NTN1, OCRL, OLAH, OMP, ONECUT2, OR10C1, OR3A2, OR7C1, OSBPL7, OTUD7B, PAK4, PAPOLG, PAX7, PCDHGA11, PDE11A, PEX16, PFKFB4, PHF7, PIWIL2, PKD2L1, PLA2R1, PLSCR2, PMS2P5,
PNKP, PNPLA2, POLD4, POU3F3, PPIEL, PPP1R37, PPP2R5A, PPP2R5E, PRKAG2, PROS1, PRPS1L1, RAP1GAP, RFX1, RGR, RNF126P1, RNF220, RNPEPL1, ROBO4, RPL17, RPS16, RPS29, RRAGB, RUSF1, RXFP3, SAA3P,
SAA4, SCAND2P, SCARB1, SEC24D, SEMA4G, SERF2, SERPINE1, SETDB1, SHANK1, SLC14A2, SLC25A14, SLC25A42, SLC26A6, SLC49A3, SLC5A5, SLC9A3, SMG7-AS1, SND1, SNED1, SOX21, SPPL2B, SQSTM1, SSTR1, SSTR5, SSX5,
STK11, SVEP1, SYMPK, SYT5, SZT2, TACR1, TAF6L, TAOK2, TAS2R13, TAS2R9, TBC1D22B, TBC1D30, TBX10, TBX5, TEX13B, TLE1, TLR6, TMPRSS2, TRAPPC3, TREX2, TRIM15, TRIM31, TRIM46, TRMT1, TRPC5,
TSPY1, TTC21B, TTC22, TTLL3, TULP2, UCN, VAC14, VENTXP1, VPS39, VPS45, WDR25, WDR7, WNT1, XPC, XYLB, YTHDC2, ZNF224, ZNF236, ZNF335, ZNF407, ZNF518A, ZNF614, ZNF771, ZNHIT1, ZSCAN5A

Down-regulated or lower (300):
ABCD4, ACAT2, ACHE, ADAM2, ADCYAP1, AGO4, AGRP, AIPL1, ALK, AMOT, ANKRD34C, ANKS1B, AOC2, ATG10, ATXN3, BAHD1, BTG4, C14ORF56, C16orf95, CAMSAP1, CBX5, CCDC30, CCIN, CCNT1, CCP110,
CDC20, CDK13, CENPO, CHD2, CHRNA10, CHRNA6, CHRNB3, CIAPIN1, CLP1, CNOT4, COLEC10, CRCP, CRYBB2P1, CSE1L, CSF2, CSPP1, CSTF2, CT62, CTAGE1, DBT, DCAKD, DDR1-DT, DDX24, DDX27, DMC1,
DNAJC28, DOCK5, EDA, EEF1A1, EEF1G, EFCAB14, EGFR, EGR4, EIF5, EIF5A2, ELSPBP1, EMILIN2, EPM2A, ERCC4, ERP44, EXOSC2, EXOSC4, FAM224A, FAM66D, FAM76A, FBXO21, FFAR2, FGF5, FLJ11292, FOLH1B,
FOXE3, FSHR, FSTL4, GAPDH, GARNL3, GART, GMEB2, GNAT2, GNL3LP1, GP6, GPATCH4, GPR107, GPR153, GPR39, GPR50, GPR75, GPX5, GRB10, GRIN2B, GRK4, GRTP1, GSN-AS1, GTSE1, GUCA1B, GYPE,
HCG4B, HERC3, HIF1AN, HLCS, HMGB3P1, HTR1E, HTR2C, IFNA10, IFNA14, IFNA7, IL12A, IL5RA, IL9R, ISG20L2, IST1, ITCH, ITGA2B, JMJD6, KANSL3, KCNJ14, KCTD2, KDM4D, KIAA0509, KIF2C, KIR2DL1,
KRT32, KRT84, KSR1, LINC01711, LINC02249, LINS1, LOC100130354, LOC647070, LPA, LPGAT1, MAP7D3, MASP1, MCM3AP-AS1, MICALL1, MPRIP, MRE11, MT4, MTF1, MTMR10, MYCBP, MYLK3, MYOZ3, NASP, NDST4, NDUFAF5,
NENF, NMBR, NPFF, NPHP1, NPY6RP, NR2E3, NRF1, NRIP2, NSUN7, NUDCD3, NUDT7, NUDT9, NUP214, OR10J1, OR2C1, OR3A3, OR6A2, OR7A10, PACS1, PARP1, PCDHGB5, PCNA, PIK3CD, POLR2C, POM121,
PPBPP2, PPP1R3A, PRAMEF10, PRAMEF12, PRKAA2, PRKN, PRMT2, PRO2012, PRORP, PRR34, PSMC3IP, PTPN1, PVT1, PYGO1, QPCTL, RAB40A, RBM22, RIPPLY3, RPA1, RPIA, RPL19, RPL21, RPL23A, RPL27, RPL30,
RPL32, RPL37, RPL39, RPL41, RPL7A, RPLP0, RPS10, RPS14, RPS18, RPS23, RPS27, RPS2P45, RPS3A, RPS4X, RPS6KA6, RPSA, RRH, RSRC2, SART3, SBSPON, SCCPDH, SCIN, SELPLG, SETD4, SF3A3,
SHCBP1L, SHMT1, SIGLEC8, SIRT4, SLC17A2, SLC25A30, SLC35F2, SLC5A7, SLCO1A2, SLITRK2, SMARCAL1, SMC4, SP4, SPART, STAMBP, STUB1, SURF2, SYNE1, TAF1A, TAS2R14, TAS2R16, TAS2R4, TBC1D19, TBL1Y, TCOF1,
THNSL1, THOC5, THPO, TIMELESS, TMCO1, TMEM212, TMPRSS5, TNFRSF21, TOMM34, TOP3A, TPT1, TRAIP, TRHR, TRPC3, TRPM3, TSR1, TUBB1, UBE2C, UBE2L3, USP29, VCX2, VN1R1, WNT2B, WSCD2, WWC2,
XBP1, XIAP, XRCC6, YY2, ZBTB43, ZC3H14, ZC3H7B, ZIC4, ZNF142, ZNF16, ZNF197, ZNF205-AS1, ZNF276, ZNF280B, ZNF287, ZNF45, ZNF460, ZNF471, ZNF473, ZNF556, ZNF574, ZNF79, ZNF8, ZNF839, ZSWIM1

Gene list: NR2C1 knockdown 96h HT29
